Organism: Homo sapiens
Source: Enrichr library LINCS L1000 Chem Pert
Set type: genes differentially expressed after treatment with a drug or compound
Resource: https://clue.io/

Up-regulated or higher (100):
NAP1L1, NSUN7, PRX, BNC2, C2CD5, CTF1, GNAT3, PTK2B, HUS1, CLASP2, COL1A1, CNOT4, CDS2, SMC1A, ATP6V1C1, CACYBP, GAPDH, BTF3P11, ZNHIT6, DSTNP2, HFE, CASP6, GABRP, NRTN, MAPRE3,
MSH6, APOE, DCAF6, NAXD, BCL2L10, ALPG, HDAC6, ITGAE, KRT4, ADCY9, ZNHIT3, CYP2E1, CDHR1, ELOVL6, IGHA1, ANK2, EP300, FZD9, AKT3, PLS1, SCCPDH, DSG2, ACTL7A, IGLV6-57, ZSCAN32,
FRS2, ZNHIT2, PLPBP, ILF2, ZNF787, CDK4, CCDC144A, ERG28, NSUN5P1, IMPG1, MAGOHB, CEP76, GNB5, CLPX, CHRDL1, ZNF79, SNCA, STK10, CA4, JUN, PDS5A, PMAIP1, ADAM23, GNB1, RPS6KA1,
ERG, ARHGAP28, LMX1B, IREB2, BHLHE40, ZNF148, TAPBPL, EDA, TANC2, CCL17, HIF1A, FN1, BCAT2, COIL, CAPZB, GCM2, GYS1, NSUN5, ZNF783, ALDH3A2, FOXD2, ITFG2, ATP1B1, NOTCH1, ELP4

Down-regulated or lower (85):
ABCG1, ACADL, ACAT2, ACTL7B, ADAM17, ADCY2, ADRA1A, AFF3, AKR1C3, AKT1, ANGPT2, ANXA11, AP3D1, APC2, APOA1, ARID5B, ASIC2, ATG9A, BCLAF1, BOP1, BUB1, C11orf71, CACNG5, CCDC59, CCL5,
CCNH, CD47, CDC42EP2, CDH6, CDKN2D, CHD9, CHL1, CHRNA4, COPE, COPZ2, CREB3L1, CTDSP1, DRAM1, DRAP1, DUSP7, EHMT1, EIF3M, EPB41L2, ETV3, FLAD1, FNDC4, GAPDH, GOLGA1, GORASP2, HLA-B,
HMGCS1, IDH3G, KCTD5, LHCGR, LRRC15, NOLC1, NOP14-AS1, NPRL3, NPY, NUP188, OXCT1, PIGB, POP4, PPAT, PRCP, PSMC4, PTPRC, REEP4, RETREG2, REX1BD, RGS2, SLC35F2, SLC5A6, SOX11, SSBP2,
STAMBP, STAT5B, TAFAZZIN, TIMM17B, TSKU, URI1, WNT7A, WSB2, XBP1, YJU2

Gene list: CPC006 HA1E 24H-BRD-K10705233-40.0
